Gene set: Markers Present In Ndnf Cxcl14 GABAergic Neurons PMID26727548
Species: Mus musculus
Database: Enrichr library HDSigDB Mouse 2021
Study: PMID:26727548
Set type: gene signatures collected for Huntington's disease research
Resource: https://www.hdinhd.org/

Genes (10):
Cd34, Egln3, Krt12, Ndst4, Pcdh18, Pde1a, Reln, Rgs12, Tex47, Thsd7b
